Organism: Homo sapiens
Source: Enrichr library LINCS L1000 Chem Pert
Set type: genes differentially expressed after treatment with a drug or compound
Resource: https://clue.io/

Up-regulated or higher (33):
ACTB, ADAMTS7, ADD3, APOE, APPBP2, APRT, ARHGAP33, ASCC3, C1orf54, CALU, CASP10, CDH2, CEP97, CNOT8, DNAJC9, DSG2, HBB, HDAC6, HLA-DMA, IFI44L, KCND3, KCNK5, LHCGR, NOTCH1, NPHP4,
ODAD2, OLFML2B, OR7A5, PGGT1B, PTPN22, PTPRJ, SNTB2, SPAG7

Down-regulated or lower (15):
AKAP13 COX7C CPA1 CPA2 ERG28 IQSEC3 ISL1 LILRA5 MAP2K2 MEIS3P1 MTCL1 MTMR7 NCR3 TGM1 ZNF586

Set: CPC019 VCAP 6H-BRD-K35424586-10.0
